GSE199660 1 V 0 SECRETIN MOUSE
Mus musculus, Enrichr library RummaGEO DrugPerturbations 2025

Study: GSE199660
Set type: genes differentially expressed after treatment with a drug or compound
Resource: https://rummageo.com/

Up-regulated or higher (1070):
Aar2 Abcc2 Abcf2 Abhd5 Abi1 Abl2 Acsbg1 Actn1 Actn4 Actr2 Adam7 Adipor1 Adnp2 Adprhl1 Aebp2 Aff2 Aftph Agap1 Agbl5 Ago2 Airim Ajuba Akap10 Akap8 Akirin1
Akirin2 Alox5 Aloxe3 Als2 Amz1 Anapc2 Ankdd1b Ankhd1 Ankk1 Ankrd1 Ankrd11 Ankrd12 Ankrd13a Ankrd13c Ankrd65 Ankrd7 Antxr2 Aoc2 Apc Api5 Appbp2 Arap2 Areg Arf6 Arhgap12
Arhgap15 Arhgap25 Arhgap31 Arhgap35 Arhgef12 Arid1b Arih1 Arih2 Arl5b Arl8a Arl8b Asap1 Asb17 Ascc2 Asxl2 Atad1 Atf3 Atf7ip Atg12 Atg14 Atg5 Atp13a3 Atp1a4 Atp6v1a Atp6v1b2
Atp6v1g1 Atp6v1h Atrn Atxn10 Atxn3 Avl9 Axl B3galt4 Bag6 Baz2a Baz2b Bcar1 Bcl2l13 Bclaf1 Bclaf3 Bex2 Bhlha15 Bhlhe41 Bicd2 Blcap Bptf Brap Brd2 Brd4 Brpf1
Btaf1 Btbd10 Btk Bzw1 C1qbp C1ql3 Cab39 Cacul1 Cacybp Camk1d Camk2d Capza2 Cast Catsperb Cbl Cbll1 Ccdc137 Ccdc178 Ccdc50 Ccdc81 Ccdc86 Ccdc88a Ccdc88c Ccl25 Ccng1
Ccnk Ccnt1 Cct2 Cd2ap Cd68 Cdc42se2 Cdh12 Cdh2 Cdh20 Cdk12 Cdk8 Cdkl5 Cdkn1a Cds1 Cdv3 Cebpz Celf1 Cep104 Cep126 Cep170 Cep170b Cert1 Cfap300 Cftr Chchd10
Cherp Chka Chmp4c Chordc1 Chrnb1 Clca2 Clcn5 Cldn12 Cln3 Cmtr2 Cngb3 Cnot7 Cnppd1 Cntn6 Cobll1 Colec11 Cops3 Coq7 Coro2a Cpa5 Cpeb1 Cpeb2 Cpsf6 Cracr2b Crct1
Creb1 Crebzf Crkl Crmp1 Crx Csnk1e Csnk1g1 Csnk2a1 Cstf2t Ctbp2 Ctdp1 Ctnna1 Ctnna3 Ctnnd2 Cttnbp2nl Ctxn1 Cul3 Cul4b Cul5 Cx3cr1 Cxadr Cyfip2 Cystm1 Daam1 Dab2ip
Dbh Dcaf12 Dchs1 Dcun1d3 Ddi2 Ddit3 Ddit4l Ddx21 Ddx23 Ddx27 Ddx46 Ddx55 Ddx56 Depdc7 Dgkb Dgke Dgkh Dhx37 Dhx8 Diaph2 Dis3 Dlgap1 Dmtf1 Dnaaf9 Dnah11
Dnai7 Dnaja3 Dnajb6 Dnajc16 Dnajc5 Dnm2 Dntt Dnttip2 Dock5 Dot1l Dpp7 Dr1 Drc11l Dst Dusp3 Dusp4 Dusp5 Dync1li1 Dyrk1a Dyrk3 Eaf1 Eaf2 Ecel1 Eda2r Eea1
Eef1e1 Efl1 Efna5 Eftud2 Egr4 Ei24 Eid3 Eif3a Eif4g1 Eif5 Elavl1 Elovl4 Emd Enc1 Epg5 Epha2 Erc2 Ercc2 Ercc3 Erich1 Esf1 Espn Esrra Etf1 Ets1
Evx2 Ezr Fam110c Fam120a Fam131a Fam13b Fam168b Fam171b Fam219b Fam222b Fbrs Fbxo22 Fbxo28 Fbxo33 Fbxw11 Fgf8 Fgfbp1 Fgfbp3 Fiz1 Flcn Flt4 Fosl1 Foxd1 Foxf2 Foxg1
Foxj3 Frmd4a Frmd4b Frmd7 Frrs1 Fstl4 Fubp1 Fxr1 Fxr2 Fzd9 Gabrb1 Gadd45a Gap43 Gata4 Gatad1 Gatad2a Get3 Gfm1 Ggact Ghitm Git1 Git2 Glipr1 Gmip Gna13
Gnaq Gnb1 Golga4 Gpat3 Gpatch3 Gpr158 Grap2 Grb2 Grem1 Grip1 Grpel2 Gsk3b Gspt1 Gtf2a1 Gtf2h1 Gtf3c1 Gtpbp10 Gtpbp4 Gtse1 Gsr Gxylt1 H1f2 H1f4 H2ac25 H3c1
H3c13 Hapstr1 Haus2 Havcr2 Hcn1 Heatr1 Herc4 Herpud2 Hfm1 Hgs Hid1 Hmbox1 Hmga2 Hmgxb3 Hoatz Hormad1 Hprt1 Hs2st1 Hsd17b12 Hsdl1 Hsp90aa1 Hspa4 Hspa9 Hspd1 Htra1
Hvcn1 Iars1 Iba57 Iffo2 Ifitm10 Ifrd1 Ilrun Immt Inip Ino80d Ints1 Ints2 Ipo7 Ipo9 Irf5 Itga6 Itgav Itpr3 Itpripl2 Itsn2 Ivl Jag2 Jmjd1c Kat14 Katna1
Katnbl1 Katnip Kbtbd12 Kbtbd2 Kcmf1 Kcnb2 Kcnip4 Kcnj15 Kctd13 Kctd4 Kctd5 Kdsr KIAA0930 Kif1b Kif2a Kif5b Klf5 Klhl2 Klhl21 Klhl42 Klk13 Kmt2a Kmt2d Kmt5a Kpna1
Kpna4 Kpna6 Kpnb1 Krt8 Ktn1 L1cam Larp1 Lasp1 Lcor Leo1 Lgsn Lhx1 Lhx5 Lhx6 Lin7c Tgs1 Lnpep Lpar2 Lpp Lratd2 Lrit3 Lrpprc Lrrc58 Lrrfip1 Lrtm1
Lsamp Lsg1 Ltap1 Macf1 Mafg Mageb16 Mak16 Malrd1 Man1b1 Maoa Map1b Map3k11 Map3k20 Map3k7 Gckr Mapk1ip1l Mapk6 Mapkapk3 Mapre1 Mark2 Mast1 Mau2 Pcm1 Mbd1 Mbd5 Mbnl2
Mbtd1 Mdga2 Mdm2 Mdn1 Med13 Med17 Med19 Mef2b Memo1 Mex3b Mfsd1 Mga Mia2 Micall1 Micu3 Midn Mief1 Mipol1 Mllt11 Mlxipl Mmp10 Mmrn2 Mob1b Mob3b Mogat2
MORC2 Mospd1 Mpped1 Mrgpre Mroh9 Mrpl44 Mrps22 Msantd4 Msn Mta2 Mtcl2 Mtdh Mtf1 Mtf2 Mtmr2 Mtrex Muc5b Mus81 Mybbp1a Myh15 Myl12b Myo10 Myo5a Myof Naa15
Naa25 Naa50 Nadk Naif1 Natd1 Ncbp1 Ncbp2 Ndfip2 Necap1 Nek10 Neurog2 Nf1 Nhlh1 Nhlrc3 Nifk Nipal4 Nipbl Nkain1 Nkapd1 Nkx2-9 Nlk Nmt1 Nmt2 Noc3l Noct
Myc Nol4 Nol8 Nol9 Nop14 Nploc4 Nppb Nptx1 Nras Nrdc Nrp2 Nrsn1 Nrxn2 Nrxn3 Nsd3 Nsmce2 Nsun2 Nt5dc3 Nup153 Nup50 Nup88 Nup98 Nus1 Nvl Nxph1
Nyap2 Olfm3 Onecut2 Opa1 Or10x1 Or9a4 Orai2 Orc4 Osbpl5 Oser1 Otc Otp Otud1 Otud4 Otud6b Oxgr1 Oxsr1 P2ry12 Pabir3 Pacs2 Pacsin2 Pak2 Palm3 Pard3 Parg
Pate4 Patl1 Pcf11 Pcgf3 Pde12 Pds5a Pdss1 Pes1 Pex12 Pgam5 Pgrmc1 Pgs1 Phactr4 Phf3 Pibf1 Picalm Pierce1 Pigl Pigq Pigw Pik3cb Pip4k2b Pip4k2c Pkhd1l1 Pkp4
Plaa Plagl2 Plcxd2 Plin2 Plppr1 Pls3 Plxdc1 Plxnd1 Pm20d1 Pmaip1 Pmch Pnn Pno1 Pnpla5 Podxl Polr2a Polr3a Polr3f POM121C Pomc Pop1 Ppef1 Ppfibp1 Ppid Ppp1r12a
Ppp1r17 Ppp1r2 Ppp2cb Ppp2r2a Ppp4r1 Ppp4r2 Ppp4r3a Ppp5c Ppp6r1 Prdm2 Prkaa1 Prkci Prkx Prpf3 Prpf31 Prpf40a Prpf4b Prpf8 Prps2 Prr30 Prrc2b Prrc2c Prrg4 Prss56 Psen1
Psmc6 Psmd11 Psmd14 Psmd2 Ptbp2 Ptchd1 Ptgs2 Ptk2 Ptp4a1 Ptpn4 Ptpn6 Ptprd Ptprf Pum2 Pum3 Pura Purb Pwp2 Qrich1 Qtrt2 Rab11fip5 Rab22a Rab31 Rab35 Rab43
Rab7 Rabep1 Rabgap1 Rabgef1 Rabggtb Rad23b Rad54l2 Ralbp1 Ralyl Ranbp2 Rap2b Rapgef1 Rars1 Rasa1 Rasa2 Rasd2 Rasl10a Rbbp6 Rbm15b Rbm18 Rbm19 Rbm25 Rbm27 Rbm33 Rbm34
Rc3h2 Rcsd1 Rdh13 Rem2 Renbp Rexo1 Rgs14 Rgs21 Rheb Rhoa Rin1 Riok2 Rlf Rmp64 Rnf11 Rnf128 Rnf14 Rnf146 Rnf185 Rnf217 Rnf227 Rnf38 Rnf44 Rnf6 Rnmt
Rnpc3 Rpe Rpl10 Rpp25 Rprd1a Rprm Rragc Rragd Rrm2b Rrn3 Rrp7a Rsl24d1 Rtn4 Ruvbl2 Sack1h Sacs Sanbr Sbno1 Scaf4 Scgb1c1 Scube3 Scyl2 Sdad1 Sdcbp2 Sde2
Sdr39u1 Sec14l5 Sec24a Sema3e Senp2 Senp5 Serpinb2 Sf3b1 Sf3b2 Sftpc Sgpl1 Sh2b3 Sh2d4b Sh2d5 Shb Shisa9 Shroom2 Shroom4 Sipa1l3 Sir2l1 Sirt1 Skil Slain2 Slc13a4 Slc17a6
Slc18a1 Slc25a46 SLC35E2B Slc39a6 Slc6a8 Slc7a3 Slc7a1 Slc9a7 Slf2 Slmap Sltm Slu7 Smad2 Smarca4 Smarcad1 Smarcc1 Smcr8 Smg1 Smg5 Smg7 Smg8 Smndc1 Smu1 Smurf1 Snap29 Snapc3
Sncg Snrnp200 Snx11 Snx2 Snx30 Snx6 Socs6 Socs7 Sox1 Sp8 Spata2 Spi1 Spock2 Spopl Spred3 Spring1 Sprtn Spry4 Spz1 Sqstm1 Src Srd5a2 Srgap2 Srsf11 St13
St14 Stam Stam2 Stau2 Steep1 Stk4 Stox2 Strap Strbp Stx3 Styx Supt6 Surf2 Surf6 Syne1 Sypl1 Szrd1 Tacstd2 Taf1d Taf7 Tas1r3 Tbc1d2 Tbc1d30 Tbc1d8 Tbc1d9
Tbk1 Tbkbp1 Tbl3 Tcerg1 Tead1 Tead4 Tenm2 Polk Tent4b Terb1 Tex10 Tex50 Tfip11 Tfrc Tgfa Thsd7a Thumpd1 Tigd5 Timm29 Timmdc1 Tlcd1 Tlk1 Tmc1 Tmcc3 Tmem128
Tmem131 Tmem161b Tmem171 Tmem183a Tmem19 Tmem192 Tmem209 Tmem236 Tmem245 Tmf1 Tmprss7 Tnfaip1 Tnks2 Tnpo1 Tnpo2 Tnpo3 Tns3 Tollip Tomm70a Top3b Topors Tor1aip2 Tox4 Tpp1 Tpp2
Tpr Traf4 Traf6 Trdn Trhde Trim36 Trim54 Trim56 Trim69 Trio Trip12 Trit1 Trmt10a Trmt10c Trmt6 Trp53 Trp53i11 Trp53inp1 Tsr1 Tstd2 Ttc1 Ttc14 Ttc17 Ttn Tubgcp5
Tulp4 Txnl4a U2af2 U2surp Uba6 Ubap1 Ube2g2 Ube2i Ube2q1 Ube2v2 Ubox5 Ubqln1 Ubqln4 Ubr2 Ubr4 Ubxn4 Uck1 Upp1 Uprt Urb2 Ush1c Ush1g Usp14 Usp24 Usp32
Usp36 Usp48 Usp5 Utp15 Utp18 Utp20 Utp4 Vcpip1 Vcpkmt Vezf1 Vma12 Vps11 Vps18 Vps26a Vps33a Vps35 Vps36 Vps37a Vps4b Vwa3a Wapl Wars1 WASHC2C Washc5 Wasl
Wbp11 Wdfy1 Wdr12 Wdr43 Wdr45b Wdr55 Wdr70 Wdr73 Wdr75 Whrn Wipi2 Wnk1 Wnt3 Wwtr1 Xab2 Xirp1 Xkr6 Xpnpep3 Yars2 Yipf7 Yrdc Ythdc1 Ythdf2 Ythdf3 Ywhah
Ywhaz Zbtb11 Zbtb21 Zbtb43 Zbtb7b Zc3h12d Zc3h13 Zc3h15 Zc3h18 Zc3h4 Zcchc2 Zcchc9 Zdhhc23 Zfand2a Zfand3 Zfp106 Zfp142 Zfp143 Zfp207 Zfp346 Zfp365 Zfp451 Zfp462 Zfp598 Zfp609
Zfp664 Zfp703 Zfp704 Zfp750 Zfp91 Zfpm2 Zfyve27 ZNF180 ZNF317 ZNF397 ZNF408 ZNF644 ZNF7 Znrf2 Zranb2 Zrsr2 Zswim5 Zwint

Down-regulated or lower (1741):
2900026A02Rik, 6430548M08Rik, A4galt, Aaas, Aamdc, Abat, Abcb6, Abcb8, Abcb9, Abcc3, Abcc9, Abcd1, Abhd12, Abhd14a, Abhd16a, Abhd8, Ablim1, Acacb, Acadl, Acadm, Acadvl, Acat1, Ackr3, Acot11, Acp2,
Acp5, Acsl3, Acss1, Actn3, Actr3b, Acy1, Acy3, Acyp1, Ada, Adam33, Adamts10, Adamts5, Adamts1, Adamts9, Adamtsl3, Adamtsl4, Adarb1, Adck1, Adck5, Adcy4, Adcy6, Adgrl1, Adissp, Ado, Adprh, Adra1d,
Adrb3, Agap3, Agfg2, Agpat2, Agtrap, Aifm2, Ak3, Akip1, Alas1, Aldh16a1, Aldh1a2, Aldh1b1, Aldh1l1, Aldh3b1, Aldh7a1, Aldh9a1, Aldoc, Alg1, Alg12, Alg5, Alg6, Alg9, Alox5ap, Amigo1, Amn1,
Anapc11, Anapc13, Anapc15, Ank3, Ankra2, Ankrd24, Ankrd29, Ankrd34a, Ankrd42, Ankrd46, Ankrd9, Anks3, Anks6, Ano10, Anpep, Anxa4, Ap5s1, Apba1, Apbb1, Apcdd1, Apeh, Aph1a, Aph1b, Apip, Aplp1,
APOBEC3H, Apod, Apol6, Arap1, Arfgap1, Arfgap3, Arhgap28, Arhgef10l, Arhgef19, Arhgef28, Arl2, Arl3, Arln, Armcx2, Armcx3, Armcx4, Armcx6, Armh4, Arpin, Arrb1, Arrb2, Arsa, Arsg, Arsi, Arsj,
Arsk, Asb13, Aspscr1, Asrgl1, Atf6b, Atp2b4, Atp5f1e, Atp5if1, Atp5mc1, Atp8b4, Atraid, Auh, Aurkaip1, Avpi1, Azin2, B3galnt1, B3glct, B4galnt1, B4galt1, B4galt2, B4galt4, B4galt6, B4gat1, B9d1, B9d2,
Baalc, Babam1, Babam2, Bacc1, Bad, Baiap2, Batf2, Bbs9, Bcan, Bcas3, Bcat2, Bckdk, Bcl2l10, Bcl6b, Bcl7a, Bcl9, Bdh1, Bdh2, Bfar, Bfsp1, Bgn, Bicc1, Bloc1s1, Boc, Bola3,
Borcs5, Borcs6, Borcs8, Bphl, Brd9, Bst2, Btbd2, Btd, Btg2, Bub1b, C1qtnf1, C1qtnf2, C1qtnf5, C1qtnf6, C1qtnf7, C1rl, Ca11, Ca5b, Cab39l, Cacfd1, Cacna1c, Cacnb3, Cacng7, Calhm5, Calm2,
Calr, Calu, Camk1, Camk2a, Camk2n1, Camk2n2, Camkk1, Cant1, Capn5, Capns1, Carmil3, Carns1, Cars2, Casp7, Castor2, Cavin1, Cbr4, Cbx6, Cbx8, Cby1, Ccdc136, Ccdc14, Ccdc149, Ccdc159, Ccdc167,
Ccdc28b, Ccdc3, Ccdc32, Ccdc34, Ccdc8, Ccdc80, Ccdc89, Ccn1, Ccn5, Ccs, Cd109, Cd14, Cd248, Cd276, Cd302, Cd320, Cd55, Cd82, Cd9, Cd99l2, Cda, Cdadc1, Cdc123, Cdc25b, Cdc42ep1,
Cdc42ep2, Cdc42ep4, Cdc42ep5, Cdc50b, Cdin1, Cdk20, Cdk2ap2, Cdk5rap3, Cdkn2d, Cdo1, Cdpf1, Cebpd, Cela1, Cend1, Cenpl, Cenps, Cenpx, Cep112, Cep152, Cep41, Cercam, Cerk, Cfap20, Cfap410, Cfap68,
Cfb, Cgas, Chchd2, Chchd6, Chchd7, Chd9, Chpf, Chrd, Chst10, Chst14, Churc1, Cilk1, Ckap4, Clcc1, Clec1a, Clec2l, Clip3, Clmp, Cln6, Clpb, Clstn1, Clybl, Cmc2, Cmklr1, Cnksr3,
Cnpy2, Cnpy3, Cnpy4, Cntnap1, Coa3, Cog5, Col11a1, Col12a1, Col16a1, Col1a1, Col1a2, Col24a1, Col5a1, Col6a1, Col6a2, Colgalt1, Commd3, Comt, Cope, Cops4, Cops7a, Copz1, Copz2, Coq2, Coq8b,
Coq9, Cox6a1, Cox7a2l, Cped1, Cpt2, Cpz, Cradd, Crat, Creb3l4, Crip1, Crlf1, Crocc2, Crppa, Crtap, Cryl1, Cryz, Csdc2, Cstpp1, Ctbp1, Ctbs, Scp2, Ctf1, Cthrc1, Ctnnbip1, Ctps2,
Ctsf, Ctsh, Ctso, Cutc, Cx3cl1, Cxxc1, Cyb5r3, Cybc1, Cygb, Cyp39a1, Cyp4v3, Cys1, Czib, Dab2, Dact3, Dad1, Dag1, Dapp1, Dars2, Dbp, Dbt, Dcaf11, Dcaf8, Dctn2, Dctpp1,
Ddit4, Ddost, Ddrgk1, Ddt, Ddx17, Decr2, Def8, Dele1, Dennd10, Dexi, Dgat1, Dgat2, Dgka, Dguok, Dhcr7, Dhdds, Dhrs1, Dhrs7, Dipk1b, Dkk2, Dkk3, Dmac1, Dmac2, Dnaaf3, Dnajb11,
Dnajc10, Dnajc12, Dnajc15, Dnajc18, Dnajc25, Dnajc4, Dnal4, Dnase2a, Dnpep, Dock6, Dpagt1, Dpep1, Dpm3, Dpt, Dpy19l3, Dpysl2, Dtd1, Dtnbp1, Dtx3l, Dus2, Dusp23, Dusp7, Dync2i2, Dync2li1, Ech1,
Echdc1, Echdc2, Echs1, Ecm2, Ecrg4, Ecscr, Eda, Edem2, Ednra, Edrf1, Eef1a1, Eeig2, Efcab7, Efemp2, Efna1, Efna4, Efnb1, Ehbp1, Ehd3, Ehhadh, Eif1b, EIF2S3, Eif3i, Elmod3, Elof1,
Elp3, Emc10, Emc2, Emc9, Emilin1, Emilin2, Emp3, Engase, Enpep, Enpp1, Enpp3, Enpp4, Epb41l4b, Epdr1, Epha3, Ephb3, Ephb4, Ephb6, Ephx2, Epor, Eps8l2, Erbb2, Ergic3, Eri3, Erlec1,
Ero1b, Erp29, Erp44, Etfbkmt, Ethe1, Evc, Evi5l, Exosc5, Ext2, Faap24, Fabp5, Fads1, Fads2, Fah, Fam110b, Fam114a1, Fam131b, Fam149b, Fam178b, Fam20a, Fam20b, Fam221a, Fam234a, Fam234b, Fam3a,
Fam3c, Fam43a, Fanca, Fancg, Fap, Fbln1, Fbln5, Fbxl15, Fbxo10, Fbxo17, Fbxo2, Fbxo31, Fbxo32, Fbxo44, Fbxo46, Fbxo7, Fbxo9, Fcgrt, Fcsk, Fdft1, Fdx1, Fgfrl1, Fggy, Fhip1a, Fkbp10,
Fkbp11, Fkbp14, Fkbp1b, Fkbp7, Fkbp9, Flywch2, Fmnl3, Fmo5, Fmod, Fn3krp, Fndc10, Fndc4, Foxc1, Frem1, Frs3, Frzb, Fstl1, Ftsj1, Fuca1, Fuom, Fxn, Fxyd1, Fxyd6, Fzd2, Fzd4,
Fzr1, G0s2, G6pc3, Gab1, Gabarap, Gal3st4, Gale, Galk1, Galns, Galnt10, Galnt11, Galnt2, Galnt4, Ganab, Gas6, Gatb, Gatd1, Gatd3a, Gcdh, Gde1, Gdf10, Gfra4, Ggcx, Ggh, Ggt5,
Ggt7, Galt, Gins4, Gjb5, Glis1, Glis2, Glo1, Glrx, Glt8d1, Gltp, Gm2a, Gmds, Gmppa, Gmppb, Gnai2, Gnas, Gnb5, Gng10, Gng5, Gng7, Gng8, Gngt2, Gp1bb, Gpaa1, Gpc1,
Gpc2, Gpm6b, Gpr108, Gpr152, Gpr153, Gpr180, Gpr19, Gpr27, Gprasp3, Gpsm2, Gpx7, Grhpr, Grm2, Gsap, Gsdmd, Gsdme, Gstk1, Gstt1, Gtf2h3, Gtpbp1, Gtpbp8, Guca1a, Guk1, Gyg1, Gypc,
H1f10, H2az2, Habp4, Hacd2, Hacd3, Hacd4, Hacl1, Hadh, Hagh, Haghl, Has1, Has2, Haus4, Hdac1, Hdac6, Hdgfl3, Hdhd5, Hebp1, Hectd3, Helb, Hemk1, Hes1, Hexb, Hfe, Hhat,
Hhipl1, Hibadh, Hibch, Hint2, Hint3, Hmbs, Hmg20b, Hmgcl, Hmgn3, Hmox2, Hoga1, Hps1, Hs6st1, Hsd17b11, Hsp90b1, Hspb7, Htra3, Hykk, Dap, Icam4, Ice2, Id4, Idh1, Idh2, Ifnar2,
Ifngr1, Ift20, Ift27, Ift52, Ift57, Ift74, Iftap, Igfbp4, Igfbp5, Igfbp6, Igfbp7, Iglon5, Igsf10, Igsf8, Ikbip, Ikbke, Il11ra1, Il15, Il17d, Il17rc, Il18, Il6, Immp2l, Impa2, Inafm1,
Inava, Inha, Inpp1, Insl6, Ints10, Ints6l, Ipp, Irak3, Irf1, Iscu, Islr, ISOC2, Itgb3bp, Itm2a, Itpk1, Itpkb, Itpr2, Ivd, Jam3, Jarid2, Josd2, Jrk, Jtb, Junb, Kat2b,
Kazald1, Kazn, Kcnj2, Kcnn1, Kcp, Kctd17, Kdelr1, Kdelr2, Kdm4b, Kdm5c, Kif13b, Kif7, Kif9, Kiz, Klhl23, Klhl25, Klhl33, Kng1, Knstrn, Kptn, Krabd3, Krtcap2, Ksr1, Kxd1, Kyat3,
L3hypdh, Lacc1, Lag3, Lage3, Lama4, Lama5, Lamc1, Lamtor2, Lamtor4, Lancl1, Laptm4a, Lcmt1, Ldaf1, Ldlrap1, Leprot, Lgals9, Lgalsl, Lgi4, Lgmn, Lgr4, Lhpp, Limk1, Lipa, Liph, Lix1l,
Llgl1, Lman1, Lman2, Lmbr1, Lmf1, LOC728743, Loxl1, Loxl3, Lpcat3, Lrch2, Lrfn1, Lrp3, Lrpap1, Lrrc46, Lrrc49, Lrrc75b, Lrrc8e, Lrrcc1, Lrwd1, Ltbr, Lurap1, Lurap1l, Lxn, Ly6e, Lynx1,
Lypd1, Lyplal1, Lyrm9, Lysmd1, Macrod1, Macrod2, Mad1l1, Mad2l1bp, Mad2l2, Maged1, Maged2, Mageh1, Mamdc2, Mamstr, Man1c1, Manba, Mansc1, Map2k5, Map3k10, Map3k14, Map3k8, Map4k1, Mapk11, Marcks, Mark1,
Marveld1, Mbtps1, Mcat, Mcee, Mcl1, Mcrip1, Mcub, Mcur1, Mdfi, Mdh1, Mdp1, Meaf6, Med11, Med16, Mef2c, Men1, Meox2, Mesd, Metrn, Mettl18, Mettl24, Mfap2, Mfap4, Mfap5, Mfsd12,
Mgp, Mgst2, Mical3, Micall2, Micos13, Micu1, Mif4gd, Mims2, Mmab, Mmp19, MMP23B, Mmp28, Mns1, Mocs2, Mgat1, Mon1a, Morn2, Mospd3, Mpc1, Mpc2, Mpg, Mpnd, Mpp2, Mppe1, Mpst,
Mpzl1, Mras, Mrgprf, Mrm3, Mrpl14, Mrpl17, Mrpl23, Mrpl24, Mrpl36, Mrpl4, Mrpl42, Mrps15, Mrps24, Mrps28, Msh2, Msrb1, Msrb2, Msx1, Mtarc2, Mtch1, Mterf2, Mterf4, Mthfd2l, Mtss1, Mtus2,
Mtx1, Mustn1, Mutyh, Mvb12a, Mvd, Mvk, Mvp, Mxra7, Mycbp, Mycbpap, Mydgf, Myg1, Myl6, Nmi, Myo1d, Myo7a, Myorg, Mypop, Myzap, Naalad2, Nadk2, Naga, Nagk, Naglu, Nans,
Naprt, Naxd, Naxe, Ncaph2, Ndfip1, Ndrg2, Ndrg4, Ndufa6, Ndufa7, Ndufb11, Ndufc1, Ndufs5, Ndufs6, Ndufv3, Nedd9, Nelfb, Nelfe, Nemp2, Nenf, Net1, Nfatc4, Nfia, Nfil3, Nfkbie, Nherf1,
Nicn1, Nipal3, Nkd2, Nlrx1, Nme5, Nmral1, Nmrk1, Nod1, Nol12, Nol3, Nop10, Nostrin, Notch4, Npdc1, Nphp1, Nphp3, Npy, Nqo2, Nr4a1, Nrm, Nsdhl, Nsmce4a, Nsmf, Nt5c3, Nt5dc2,
Ntaq1, Nthl1, Ntpcr, Nucb1, Nucb2, Nudt1, Nudt13, Nudt17, Nudt18, Nudt19, Nudt7, Nupr1, Nwd2, Nynrin, Oaf, Obsl1, Ogfod3, Ogn, Olfm1, Olfml1, Olfml2b, Olfml3, Id3, Ormdl3, Os9,
Oscp1, Osgep, Osgepl1, Ost4, Ostn, Otub2, P3h1, P3h3, P3h4, P4ha1, P4ha2, P4ha3, P4hb, Paip2b, Palmd, Pamr1, Pank1, Paox, Papss1, Paqr7, Park7, Parp12, Parp14, Parp16, Pask,
Pbdc1, Pbx2, Pbx3, pc, Pcbp3, Pcca, Pccb, Pcdhgc4, Pced1a, Pck2, Pcnx4, Pcolce, Pcp4l1, Pctp, Pde3a, Pde4b, Pde6d, Pde8b, Pdgfra, Pdgfrb, Pdgfrl, Pdia3, Pdia4, Pdia5, Pdia6,
Pdk2, Pdk3, Pdlim4, Pdp2, Pdxk, Pear1, Per3, Pex11a, Pex11g, Pex7, Pfdn5, Pfkm, Pfkp, Pgap1, Pgghg, Pgls, Pgrmc2, Phactr2, Phf10, Phf19, Phf21b, Phka2, Phpt1, Phtf1, Phyh,
Pias3, Pierce2, Pigb, Pigc, Pigh, Pigk, Pigp, Pigs, Pigt, Pigu, Pigx, Pir, Pitpnm1, Pkdcc, Pkig, Pknox2, Pla2g12a, Pla2g15, Plaat3, Plat, Plbd2, Plcd1, Pld3, Plekha4, Plgrkt,
Plod1, Plod3, Plpp6, Plpp7, Plppr2, Plxdc2, Pms1, Pmvk, Pnck, Pnp, Pnpla7, Pnpo, Pnrc1, Pnrc2, Poc1b, Podxl2, Pofut1, Pofut2, Poglut1, Pold1, Rpa2, Polr1h, Polr3gl, Pomt1, Pon3,
Porcn, Pou2af3, Pou6f1, Ppfia3, Ppib, Ppic, Ppil1, Ppm1m, Ppp1r13b, Ppp1r3b, Ppp1r3c, Ppp2r5b, Ppp3cc, Ppp6r2, Pradc1, Praf2, Prdx4, Prdx5, Prelp, Prg4, Prickle1, Prickle2, Prickle3, Prkaca, Prkag1,
Prkcsh, Prkdc, Prkra, Prpf40b, Prr5, Prrc1, Prrt1, Prrx2, Prss36, Prss53, Prxl2b, Prxl2c, Psd3, Psen2, Psmb8, Psme1, Psme2, Psmg4, Ptdss2, Ptges3l, Ptgfrn, Ptgis, Pth1r, Ptms, Ptov1,
Ptpdc1, Pts, Pttg1, Pmp22, Pxmp4, Pxylp1, Pycr1, Pyroxd2, Qdpr, Qpct, Qpctl, R3hdm4, Rab13, Rab23, Rab29, Rab36, Rab3d, Rab3il1, Rab4b, Rab9, Rabac1, Rabep2, Rabggta, Racgap1, Rack1,
Rad54b, Rad9b, Raf1, Rangrf, Rap2a, Rarres1, Rasa3, Rasl11a, Rasl12, Rbbp9, Rbp1, Rcn1, Rcan2, Rcbtb2, Rce1, Rcn3, Rdh11, Rdh12, Rdm1, Reep5, Rell1, Rer1, Rerg, Rfng, Rftn1,
Rgl3, Rgs2, Rgs3, Rhbdf1, Rhebl1, Rhobtb2, Rida, Rigi, Rilpl2, Rin2, Ring1, Rint1, Ripk3, Ripor3, Rmdn1, Rmi2, Rnase4, Rnf121, Rnf122, Rnf130, Rnf135, Rnf157, Rnf215, Rnf225, Rnf26,
Rnpepl1, Robo1, Rogdi, Ror2, Ror1, Rp9, Rpl11, Rpl18a, Rpl31, Rpl34, Rpl36, Rpl36a, Rpl37a, Rpl41, Rpl7a, Rplp0, Rplp1, Rpn1, Rpn2, Rps14, Rps15, Rps15a, Rps16, Rps18, Rps26, Rps29,
Rps5, Rps6ka1, Rps6kb2, Rps9, Rpsa, Rpusd1, Rras, Rrbp1, Rrm2, Rsph1, Rsph9, Rspo2, Rtl6, Rtn2, Rtn4r, Rtraf, Rusc1, Rusf1, S100a1, S100a11, S100g, S1pr1, Samhd1, Sap18, Sar1a,
Sardh, Sars2, Sass6, Saysd1, Sbsn, Scara3, Scfd2, Scrn2, Sdc1, Sdc4, Sdsl, Sec11a, Sec11c, Sec13, Sec16b, Sec22a, Sec61b, Selenom, Selenon, Selenop, Selenos, Sema3c, Sema4b, Sema6c, Septin12,
Septin5, Septin6, SERF1B, Sergef, SERHL2, Serpinf1, Serpinh1, Sesn1, Sesn3, Sfrp4, Sfxn2, Sfxn3, Sgca, Sgcb, Sgcd, Sgce, Sgk3, SGO2, Sgsh, Sgsm1, Sh2b2, Sh2d4a, Sh3bgrl3, Sh3bp1, Sh3d19,
Sh3gl1, Sh3tc2, Shf, Shfl, Shisa5, Shroom1, Siae, Sigmar1, Sike1, Sil1, Sirpa, Six1, Ski, Skic2, Slc12a9, Slc16a9, Slc18b1, Slc1a3, Slc1a5, Slc1a6, Slc25a12, Slc25a15, Slc25a20, Slc25a27, Slc25a35, Slc27a4,
Slc29a1, Slc2a13, Slc2a6, Slc2a8, Slc30a5, Slc35a2, Slc35b1, Slc35b2, Slc37a3, Slc38a10, Sat2, Slc40a1, Slc41a3, Slc43a2, Slc43a3, Slc44a1, Slc49a3, Slc4a8, Slc50a1, Slc61a1, Slc67a1, Slc6a17, Slc7a7, Slc7a8, Slit2,
Slit3, SLX1A, Smap2, Smarcal1, Smco4, Smim1, Smim13, Smim20, Smim26, Smpd1, Smpd2, Smpdl3a, Smpdl3b, Snai1, Sncaip, Snrnp25, Snta1, Sntb1, Snx15, Snx21, Socs2, Sod3, Sorbs3, Sox11, Sox13,
Sp7, Spag7, Sparc, Spata24, Spata2l, Spcs1, Spcs2, Spon2, Spry1, Sqle, Sqor, Sra1, Srgn, Srpx, Srpx2, Ssbp2, Ssbp4, Ssc5d, Sspn, Ssr1, Ssr4, Ssx2ip, St3gal5, St6galnac2, St6galnac4,
St6galnac6, Stac2, Stard4, Stard8, Stard9, Stat2, Stat5a, Stc1, Stimate, Sting1, Stk25, Stmp1, Stoml1, Strip1, Stx17, Stx2, Suclg1, Sugct, Sulf1, Sult2b1, Sumf1, Sun1, Suox, Surf4, Susd2,
Svep1, Syne2, Syne3, Syngr2, Sys1, Syt13, Sytl4, Tacc1, Tamalin, Tango2, Tango6, Tap2, Tapbpl, Tapt1, Tbc1d19, Tbcb, Tbl2, Tbx18, Tbx5, Tbxa2r, Tcf24, Tcf25, Tcf7l1, Tcim, Tcn2,
Tcta, Tdrd7, Tecr, Tedc1, Tek, Tent5b, Tesk2, Tfdp2, Tfeb, Tgfbi, Thap11, Thap3, Thbs2, Thbs3, Them6, Thg1l, Thnsl2, Thop1, Thra, Thsd1, Thy1, Tifa, Tigd3, Timm10b, Timm17b,
Timm21, Timp1, Tle2, Tle6, Tln2, Tlr5, Tlr6, Tm2d2, Tm7sf2, Tmc4, Tmco6, Tmed10, Tmed3, Tmed9, Tmeff2, Tmem100, Tmem107, Tmem109, Tmem119, Tmem121, Tmem132a, Tmem134, Tmem138, Tmem141, Tmem147,
Tmem167, Tmem17, Tmem175, Tmem176a, Tmem176b, Tmem177, Tmem179b, Tmem205, Tmem216, Tmem218, Tmem219, Tmem220, Tmem231, Tmem258, Tmem35a, Tmem39a, Tmem39b, Tmem41a, Tmem42, Tmem50a, Tmem50b, Tmem59, Tmem62, Tmem67, Tmem86a,
Tmem9, Tmem98, Tmem9b, Tmigd3, Tmtc1, Tmub1, Tmx4, Tnfaip8, Tnfrsf1a, Tnfrsf1b, Tnfsf12, Tnip1, Tnmd, Tnni3, Tomm40l, Tonsl, Tor2a, Tpcn2, Tpmt, Tpst1, Trabd, Tradd, Trafd1, Tram1l1, Tram2,
Trappc1, Trappc6a, Trappc9, Trib1, Trib2, Trim25, Trim45, Trim68, Triqk, Trmu, Trp53i13, Trpm4, Trpv4, Tsen15, Tsen34, Tspan11, Tspan12, Tspan14, Tspan17, Tspan3, Tspan4, Tspan5, Tspan6, Tspo, Tssc4,
Tst, Ttc23, Ttl, Ttll10, Ttll7, Ttyh2, Ttyh3, Tubb2a, Tubgcp2, Twf2, Twist1, Twsg1, Txndc12, Txndc15, Txndc16, Txndc5, U2af1l4, Uaca, Uap1, Ubac2, Ube2l6, Ube2z, Ubr1, Ubxn11, Uchl3,
Ucp2, Ufc1, Unc13a, Unc93b1, Uqcc2, Uqcc3, Uqcc6, Uqcrq, Urod, Use1, Usp2, Usp21, Usp35, Uxs1, Uxt, Vamp2, Vamp5, Vangl1, Vcan, Vezt, Vill, Vit, Vkorc1, Vmo1, Vps28,
Vps37d, Vps8, Wasf3, Washc3, Wbp1, Wdpcp, Wdr27, Wdr83, Wdr83os, Wdr90, Wfdc1, Wif1, Wipi1, Xkr8, Xrcc2, Xrcc5, Xrcc6, Xtbd1, Xxylt1, Xylt2, Yif1a, Yif1b, Yipf1, Ypel2, Ypel4,
Zbed3, Zbtb46, Zbtb7c, Zc2hc1a, Zc3h12a, Zcchc8, Zdhhc1, Zdhhc4, Zfp239, Zfp287, Zfp354b, Zfp354c, Zfp41, Zfp422, Zfp503, Zfp523, Zfp618, Zfp637, Zfp661, Zfp771, Zfp821, Zfp90, Zfyve19, Zfyve21, Zmat5,
Zmym3, ZNF189, ZNF205, ZNF251, ZNF324, ZNF358, ZNF362, ZNF395, ZNF454, ZNF660, ZNF782, Znhit6, Zyx
